PAK1IP1
Homo sapiens, CM4AI KOLF21J CRISPRi Gene Perturbation Atlas, Harmonizome

Up-regulated genes (309):
ABCA13, ABCA2, ADAM2, ADAM33, ADAMTS9, ADAP2, AGPAT5, AK8, AKAP6, ALDH4A1, ALS2CL, ALX1, ANAPC2, ANK2, APBB3, ARHGEF35, ARHGEF9, ARL13A, ARSI, ARSL, ART3, ASB16, B3GALT2, B4GALNT1, BCL2A1,
BCORL1, BEAN1, BMP2, C10orf90, C19orf47, C1orf53, C1QTNF12, C22orf23, C2orf15, C3orf80, CA3, CABIN1, CAMK2B, CAPN2, CARD14, CARD18, CATSPERD, CBFA2T3, CCDC175, CCDC92, CCT5, CD1D, CD248, CD69, CD8A,
CDH19, CDH26, CDH6, CEACAM19, CELF3, CFAP52, CHMP4C, CLCN1, CLDN5, CLIC5, CMTM5, CNGB3, CNTLN, CNTN5, COMMD7, COX7B2, CPN1, CPNE8, CREG1, CX3CL1, CXCL16, CYP4X1, DEFB124, DGKG, DIABLO,
DOCK10, DOK7, DPRX, DPYSL3, DRD2, DUSP10, DUSP14, DUSP19, DUSP2, DYNC2I2, E2F8, EFCAB5, EFCAB8, EMCN, ERG, ETV7, FAM107A, FAM161B, FBXO8, FCGBP, FCN3, FGF13, FMO1, FRK, GARIN2,
GOLGA8R, GPR82, GRIN1, GSR, GSTT2B, H2AC20, HBEGF, HES7, HHEX, HIBCH, HIGD1B, HMBS, HSH2D, HTR1A, HTR3E, HUS1B, HYAL3, IBA57, ID4, IER5L, IFT70A, IGSF10, IGSF22, IGSF3, IL12A,
IL17RC, IP6K2, IQCJ, IRX3, IRX5, ISL2, IZUMO4, JSRP1, KCNA3, KCNAB1, KCNJ11, KIF20B, KLHL35, KLHL6, KPNA7, LAIR1, LDB3, LHX5, LOC107986837, LRRC72, MAP3K2, MAP7D2, MC1R, MFN1, MINAR2,
MPND, MPZL3, MROH8, MTF2, MTMR4, MUC22, MYH11, MYH15, NBPF10, NCAPH, NCCRP1, NCKIPSD, NCR3, NDUFAF8, NECTIN3, NEURL2, NLRP7, NONO, NOTUM, NOXO1, NPFFR1, NRDE2, NUDT11, NUDT17, OR2AG2,
OR2B6, OSBP2, OSGIN1, OTOG, OTX1, OXSM, P2RY8, PACSIN1, PADI1, PATE4, PCDHA3, PCDHA4, PCDHAC1, PCDHB3, PDCD1, PDE7B, PIK3IP1, PIP5K1A, PIR, PITPNM2, PKD2L1, PLA2G2C, PLAC1, PLAC8, PLK5,
PLXNC1, PNISR, PNLIPRP1, PNMA8C, POLR2A, POLR2G, POPDC2, POU4F2, PRR4, PSMD3, PSORS1C1, PSTPIP1, PSTPIP2, PTPRE, QRFP, QRICH2, RAB3IL1, RABGGTB, RASL10B, RASL12, RASSF3, RBFOX1, RBM27, RBM44, RBM46,
RCSD1, RDH5, RECQL4, REELD1, RGS11, RIBC2, RNASE4, RNF222, RORA, RPL13, RPL29, RPL35, RPL3L, RRP12, RWDD2B, S100B, SAMSN1, SCD5, SCGB2B2, SCUBE2, SDF2, SEMA3C, SERPINA5, SERPINE3, SHC4,
SHE, SLC11A1, SLC16A6, SLC17A5, SLC1A2, SLC22A1, SLC4A8, SLC5A9, SLCO2B1, SMIM10L2B, SNRPG, SNX5, SPACA6, SPACA9, SPAG8, SPATA32, SPEF1, SPP1, SSTR5, STOML2, SVOP, SYBU, TAFA1, TCEANC, TECPR2,
TERB1, TEX19, THBD, TM6SF1, TMC3, TMEM184A, TMEM31, TMIE, TMPRSS11D, TMPRSS4, TMSB15C, TNS2, TNS4, TPRX1, TRDN, TSNAXIP1, UBE2O, UGT2A1, ULBP3, USP6, VAMP5, XKR9, ZC3H14, ZFAND6, ZFYVE27,
ZNF10, ZNF155, ZNF221, ZNF230, ZNF415, ZNF471, ZNF547, ZNF597, ZNF675
